Screen: Increased sensitivity to drug in NCI-H820, Erlotinib 1.0 µM
Species: Homo sapiens
Database: BioGRID ORCS
Description: Authors analyzed their screen data using MAGeCK and EdgeR and determined hits to be the genes that were significantly depleted in both analysis methods.|Hit genes sensitized cells to erlotinib treatment
Cells: NCI-H820 (Lung Cancer Cell Line)
Setup: Drug Exposure, 14 Days, Erlotinib 1.0 µM
Phenotype: response to chemicals
Library: GECKO v2 (CRISPRn, knockout, Cas9)
Format: Pool, negative selection
Genes scored: 1578
Analysis: MaGeCK
Study: Lee J (2020), PMID 33188726

Hits (81):
- ATP5F1B (ATP synthase F1 subunit beta): MaGeCK Score -1.06
- PSMA6 (proteasome 20S subunit alpha 6): MaGeCK Score -1.03
- TUBG1 (tubulin gamma 1): MaGeCK Score -0.97
- PCNA (proliferating cell nuclear antigen): MaGeCK Score -0.966
- MTTP (microsomal triglyceride transfer protein): MaGeCK Score -0.964
- KDM5B (lysine demethylase 5B): MaGeCK Score -0.912
- CTAGE4 (CTAGE family member 4): MaGeCK Score -0.901
- SSBP3 (single stranded DNA binding protein 3): MaGeCK Score -0.9
- CGAS (cyclic GMP-AMP synthase): MaGeCK Score -0.88
- MYOF (myoferlin): MaGeCK Score -0.866
- NUP43 (nucleoporin 43): MaGeCK Score -0.86
- CTDP1 (CTD phosphatase 1): MaGeCK Score -0.844
- CNTN1 (contactin 1): MaGeCK Score -0.824
- SLC60A1 (solute carrier family 60 member 1): MaGeCK Score -0.815
- PPCDC (phosphopantothenoylcysteine decarboxylase): MaGeCK Score -0.798
- GUCA1B (guanylate cyclase activator 1B): MaGeCK Score -0.79
- SRGAP1 (SLIT-ROBO Rho GTPase activating protein 1): MaGeCK Score -0.79
- DIABLO (diablo IAP-binding mitochondrial protein): MaGeCK Score -0.784
- ACTG1 (actin gamma 1): MaGeCK Score -0.771
- PMS1 (PMS1 homolog 1, mismatch repair system component): MaGeCK Score -0.77
- VPS29 (VPS29 retromer complex component): MaGeCK Score -0.765
- HAUS8 (HAUS augmin like complex subunit 8): MaGeCK Score -0.761
- ARF6 (ARF GTPase 6): MaGeCK Score -0.761
- SEC23IP (SEC23 interacting protein): MaGeCK Score -0.759
- PSMB6 (proteasome 20S subunit beta 6): MaGeCK Score -0.748
- ACTR10 (actin related protein 10): MaGeCK Score -0.743
- DNAJC16 (DnaJ heat shock protein family (Hsp40) member C16): MaGeCK Score -0.741
- THEM4 (thioesterase superfamily member 4): MaGeCK Score -0.74
- MAN1B1 (mannosidase alpha class 1B member 1): MaGeCK Score -0.738
- NUB1 (negative regulator of ubiquitin like proteins 1): MaGeCK Score -0.737
- POLQ (DNA polymerase theta): MaGeCK Score -0.728
- MIR4481 (microRNA 4481): MaGeCK Score -0.725
- C18orf54 (chromosome 18 open reading frame 54): MaGeCK Score -0.724
- KIAA0408 (KIAA0408): MaGeCK Score -0.719
- KDM6B (lysine demethylase 6B): MaGeCK Score -0.717
- PI4K2B (phosphatidylinositol 4-kinase type 2 beta): MaGeCK Score -0.716
- ELOVL5 (ELOVL fatty acid elongase 5): MaGeCK Score -0.715
- RCE1 (Ras converting CAAX endopeptidase 1): MaGeCK Score -0.712
- UBE2J2 (ubiquitin conjugating enzyme E2 J2): MaGeCK Score -0.712
- ZNF608 (zinc finger protein 608): MaGeCK Score -0.711
- SLC35D1 (solute carrier family 35 member D1): MaGeCK Score -0.708
- FSAF1 (40S small subunit processome assembly factor 1): MaGeCK Score -0.707
- OR8H3 (olfactory receptor family 8 subfamily H member 3): MaGeCK Score -0.707
- COA5 (cytochrome c oxidase assembly factor 5): MaGeCK Score -0.704
- LINS1 (lines homolog 1): MaGeCK Score -0.704
- ANKRD33 (ankyrin repeat domain 33): MaGeCK Score -0.703
- ADAMTS5 (ADAM metallopeptidase with thrombospondin type 1 motif 5): MaGeCK Score -0.702
- GSPT2 (G1 to S phase transition 2): MaGeCK Score -0.699
- IQCF2 (IQ motif containing F2): MaGeCK Score -0.697
- RBPMS (RNA binding protein, mRNA processing factor): MaGeCK Score -0.697
- MIR4797 (microRNA 4797): MaGeCK Score -0.689
- TSLIG3A (tRNA splicing ligase complex subunit 3A): MaGeCK Score -0.687
- ZNF626 (zinc finger protein 626): MaGeCK Score -0.687
- ACAD8 (acyl-CoA dehydrogenase family member 8): MaGeCK Score -0.686
- TUBGCP3 (tubulin gamma complex component 3): MaGeCK Score -0.678
- PRKAB1 (protein kinase AMP-activated non-catalytic subunit beta 1): MaGeCK Score -0.676
- ADGRL2 (adhesion G protein-coupled receptor L2): MaGeCK Score -0.676
- COMMD2 (COMM domain containing 2): MaGeCK Score -0.676
- MIR299 (microRNA 299): MaGeCK Score -0.675
- CDX1 (caudal type homeobox 1): MaGeCK Score -0.675
- MIR4683 (microRNA 4683): MaGeCK Score -0.67
- UBE3A (ubiquitin protein ligase E3A): MaGeCK Score -0.67
- NEK7 (NIMA related kinase 7): MaGeCK Score -0.669
- ARHGAP5 (Rho GTPase activating protein 5): MaGeCK Score -0.667
- PALMD (palmdelphin): MaGeCK Score -0.667
- YEATS4 (YEATS domain containing 4): MaGeCK Score -0.665
- BHMT (betaine--homocysteine S-methyltransferase): MaGeCK Score -0.665
- DCDC2B (doublecortin domain containing 2B): MaGeCK Score -0.662
- NUP50 (nucleoporin 50): MaGeCK Score -0.661
- GNG8 (G protein subunit gamma 8): MaGeCK Score -0.656
- MDM4 (MDM4 regulator of p53): MaGeCK Score -0.654
- RNF130 (ring finger protein 130): MaGeCK Score -0.653
- SLC25A14 (solute carrier family 25 member 14): MaGeCK Score -0.653
- BATF (basic leucine zipper ATF-like transcription factor): MaGeCK Score -0.65
- ATP1B3 (ATPase Na+/K+ transporting subunit beta 3): MaGeCK Score -0.649
- TRAPPC8 (trafficking protein particle complex subunit 8): MaGeCK Score -0.648
- ZNF703 (zinc finger protein 703): MaGeCK Score -0.643
- CNBD2 (cyclic nucleotide binding domain containing 2): MaGeCK Score -0.643
- MIR513B (microRNA 513b): MaGeCK Score -0.641
- SMCHD1 (structural maintenance of chromosomes flexible hinge domain containing 1): MaGeCK Score -0.638
- ANAPC5 (anaphase promoting complex subunit 5): MaGeCK Score -0.635
